Markers Present In Astro Aqp4 Astrocytes PMID26727548
Mus musculus, Enrichr library HDSigDB Mouse 2021

Study: PMID:26727548
Set type: gene signatures collected for Huntington's disease research
Resource: https://www.hdinhd.org/

Genes (21):
Rorb Ntsr2 Gja1 Plcd4 Vcam1 Scrg1 Prodh Acsbg1 Slc4a4 Cbs Slc39a12 Ednrb Mlc1 Cxcl14 Gabrg1 Bcan Chrdl1 Gjb6 Slco1c1 F3 Acsl6
